Organism: Homo sapiens
Source: Harmonizome dataset LINCS L1000 CMAP Chemical Perturbation Consensus Signatures
Set type: small molecule perturbation
Association: gene-small molecule associations by differential expression of gene following small molecule perturbation
Measurement: gene expression by L1000 assay

Increased expression (267):
RPLP1, MON1B, LRPAP1, NENF, NAALAD2, IZUMO4, NOS2, BLCAP, ERO1B, RPSA, NOCT, DMRT1, GID4, GPR75, MACO1, R3HCC1L, OPRPN, SLC25A3, LOC283683, QPCTL, ARR3, BRDT, ARHGAP28, AURKC, H2AP,
PNP, KANSL3, GNMT, YPEL1, PRM1, SOCS7, BSG, CHAT, ATAD5, MYH15, SEPTIN6, BRINP3, SLC6A1, RPL31, RND1, TRAPPC8, COX5B, RPL19, RBMXL2, PPP1CC, TECR, BRSK2, NPHS1, RPS23, ZFR2,
ACTL7A, FZR1, CLPB, NUCB2, PIPOX, PCDHGC3, FDFT1, NDRG4, KCNQ2, GRK4, METTL2B, COLQ, CNMD, RPL7A, ASIP, LDHAL6B, HUS1, TNP1, RASSF1, CTNND2, SAP30L, ONECUT1, PRND, TLL2, RFXAP,
RLBP1, TMEM53, UGGT1, MARCHF6, KANSL1L, TNFRSF10B, RCAN3, DISC1, MCF2, SCAMP2, LONRF3, ACTL7B, ZNF79, FNDC4, SNX11, TMA7, MAB21L2, ATP1A3, SPAG11B, CNGA1, KLK1, DAZL, FNDC11, PSAT1, SPAM1,
ORC1, FZD9, TEX14, DCXR, IL17B, PNLIP, UBQLN3, ETNK2, CELA3B, LPAR4, SPINK2, CCDC181, VPS26A, XRCC6, ERP29, SARAF, SLC25A31, RPS9, DOK3, CSNK2A2, ZP2, TRIM23, CSPG5, FER, MYBPC3,
GCAT, TUBA1C, ACACB, NTSR1, TOM1L2, CPE, RPL32, C21orf91, NR2C2, DDX25, ACOT8, SOX3, GCDH, PCYT1B, CITED1, ANGPT4, NANS, PPP1R14D, PIGA, SLC26A3, AKIRIN1, TSSK2, C22orf31, SERPINA5, SMCP,
RASSF8, POLR2J, ZNF391, KIF21B, PRKAA1, MTRF1, PTTG1IP, SEMA6D, RUNDC3B, SPATA6, SULT4A1, CNPY3, CDC14A, REXO5, NDUFA2, ATXN7L1, PPEF1, HPSE, CBLL1, PRM2, RPL27, CA5BP1, ATXN2L, ZMYM5, CCNE1,
GAPVD1, MTMR9, ANKRD7, CHPF, CRLF3, THEMIS2, HP1BP3, CCDC70, CHD1, HMGN5, ACSBG2, ATG13, FRMPD1, CSF3, ACSL6, PIN1P1, EDIL3, SKIL, PPY, NMRK2, RIMS3, COX4I1, ACVRL1, P2RX3, TXNL4B,
RPLP0, SSR4, BLK, MYCNOS, ZKSCAN5, TCP11, TRAF3IP3, GADD45A, SPIDR, IFNAR2, PLA2G2A, SPAG9, NEUROD2, PIWIL2, PLA2G2D, FBXO24, SIGLEC6, ATG16L1, PDE4B, SPAG5, FAM76A, CPA1, RPGRIP1, CATSPERG, ZNF669,
KCNIP1, CHRNB4, CELA3A, EDDM3A, SLC18A1, TRAPPC2, COL17A1, CELA2A, SHCBP1L, ICAM4, BUD23, LRCH1, HTATSF1, ST6GALNAC4, CRISP2, CLU, NOSIP, FICD, RPS27, CCNT1, TUBA1B, SLC12A2, ZNF335, WRN, ACTR5,
TMEM187, FADS3, FAM131B, SLC8B1, CTRC, LMAN2, SLC35A3, ISCU, SYNPO2L, FGF21, RPS18, CTH, ECE2, HERC2P3, BCAP31, CTRL, KDM4A

Decreased expression (223):
RPS3A, RPL22, COL1A1, TPM1, HDAC2, ZNF239, RPS15A, PDGFC, BMPR1A, MAP3K6, PBX1, ACKR4, VDAC1, PHKB, SINHCAF, ANKRD6, COL1A2, ADAM8, SPRR1B, FAM20B, RAB25, RPS21, SMC4, SFN, LRIG1,
CAND1, ZNF512B, LAMA4, KANK2, PTPN12, CDK20, TOP2A, DCTD, WNT5A, COL3A1, NETO2, CEL, HOXB6, ISLR, WIPF1, TACSTD2, AZF1, CNDP2, NIT2, SERPINB3, SNRPF, IGFBP5, LOX, CCNA2, IL4R,
SLC25A24, AHNAK, TYR, NPHP4, LUM, FMOD, LRP1, TCF4, HEG1, MEIS1, GBE1, ARHGEF17, NUP205, CEP68, ARMCX2, TCF7L1, STX4, REXO2, LIMA1, APOL1, TMEM43, FRK, GRIA2, RPL6, SEPTIN11,
TMEM109, LY6D, GLRB, SMNDC1, PFN2, SLFN12, SCAND1, HLA-DMB, COL6A3, FTSJ1, PXN, LMF1, ACTN1, RAI14, IFI16, NCKAP1, SOCS1, MAP4K3, TRIO, PHF3, TNS2, SNAPC5, H6PD, ECT2, ECI1,
ENO2, ADAM9, NFE2L3, THAP12, FN1, S100A11, DPY19L2P2, CCNO, COL5A1, TCF12, U2SURP, HOXB2, LOXL2, PLCE1, ZNF516, PCID2, MUC1, HMGN4, SOX13, MYOF, CD163, ENAH, H2AX, KRT6A, CCND1,
TPSAB1, ZBED5, ZWINT, ALOX5AP, IGF2BP2, MLH3, RPS27A, CBLC, LRRC17, CTNNA1, MTPAP, BBOF1, LAMC1, KIF13A, CPA3, LAMA5, ACOX2, PLAT, IL19, RBFOX2, VSTM4, EXTL2, MPZL2, STAT6, RASSF9,
LGR5, PSMB4, CUL4A, COL7A1, CTDNEP1, CPLANE1, FXYD3, CUL7, SFTPB, IGFBP4, DCN, GSTM4, FLOT1, TCEAL9, MLPH, DRC9, MLANA, PLOD2, LMO7, PBX2P1, S100A9, RAB23, DCAF6, FSTL1, SSB,
SCGB1A1, IL15RA, ANXA1, NEMF, GJA1, S100A8, PDZK1IP1, JHY, ALDH1A1, TRIM44, SULF1, EMID1, ITPA, AKR1B10, SERPINB4, RGS1, NMT2, RAB38, ST7, PTK2, BRD7, PATJ, NOTCH3, CCN4, MYH10,
FADD, BICC1, MCF2L, IFNA7, C1RL, KRIT1, CTSL, DDX47, DYNC2H1, EPCAM, ANXA4, KAT6B, THNSL1, TCERG1, USP20, TMC6, ZNF135, METTL8, ALCAM, PRKD3, FUT2, CDK4, JRKL

Gene list: BRD-K76628522
